Gene set: Allantoin_HS-578T
Species: Homo sapiens
Database: Harmonizome dataset Tahoe Therapeutics Tahoe 100M Perturbation Atlas
Description: Allantoin perturbation in HS-578T cell line (Tahoe Therapeutics)
Set type: drug perturbation
Association: gene-drug perturbation associations by differential expression of gene following drug perturbation
Measurement: gene expression by RNA-seq

Increased expression (100):
- FN1 (fibronectin 1)
- SERPINE1 (serpin family E member 1)
- MT2A (metallothionein 2A)
- COL6A3 (collagen type VI alpha 3 chain)
- GAPDH (glyceraldehyde-3-phosphate dehydrogenase)
- FTH1 (ferritin heavy chain 1)
- TGFBI (transforming growth factor beta induced)
- ITGA5 (integrin subunit alpha 5)
- TMSB10 (thymosin beta 10)
- PLOD2 (procollagen-lysine,2-oxoglutarate 5-dioxygenase 2)
- WWTR1 (WW domain containing transcription regulator 1)
- CD44 (CD44 molecule (IN blood group))
- VIM (vimentin)
- EXT1 (exostosin glycosyltransferase 1)
- COL1A1 (collagen type I alpha 1 chain)
- STC1 (stanniocalcin 1)
- HMGA2 (high mobility group AT-hook 2)
- NAV1 (neuron navigator 1)
- FTL (ferritin light chain)
- SPARC (secreted protein acidic and cysteine rich)
- INHBA (inhibin subunit beta A)
- GLIS3 (GLIS family zinc finger 3)
- ITGA2 (integrin subunit alpha 2)
- VEGFA (vascular endothelial growth factor A)
- TIMP1 (TIMP metallopeptidase inhibitor 1)
- LTBP1 (latent transforming growth factor beta binding protein 1)
- EGR1 (early growth response 1)
- COL5A1 (collagen type V alpha 1 chain)
- ECE1 (endothelin converting enzyme 1)
- DCBLD2 (discoidin, CUB and LCCL domain containing 2)
- PDLIM5 (PDZ and LIM domain 5)
- LDHA (lactate dehydrogenase A)
- LAMC1 (laminin subunit gamma 1)
- ST3GAL1 (ST3 beta-galactoside alpha-2,3-sialyltransferase 1)
- PKM (pyruvate kinase M1/2)
- ZBTB38 (zinc finger and BTB domain containing 38)
- MICAL2 (microtubule associated monooxygenase, calponin and LIM domain containing 2)
- IGFBP7 (insulin like growth factor binding protein 7)
- VCL (vinculin)
- IL6 (interleukin 6)
- F3 (coagulation factor III, tissue factor)
- LOC112694756 (uncharaterized LOC112694756)
- POTEF (POTE ankyrin domain family member F)
- LOX (lysyl oxidase)
- MT1X (metallothionein 1X)
- TAPBP (TAP binding protein)
- MAP4K4 (mitogen-activated protein kinase kinase kinase kinase 4)
- COL7A1 (collagen type VII alpha 1 chain)
- SLC7A2 (solute carrier family 7 member 2)
- MYH9 (myosin heavy chain 9)
- TFPI (tissue factor pathway inhibitor)
- FLNA (filamin A)
- PHLDA1 (pleckstrin homology like domain family A member 1)
- ENO1 (enolase 1)
- ADAM12 (ADAM metallopeptidase domain 12)
- ERRFI1 (ERBB receptor feedback inhibitor 1)
- ATP2B4 (ATPase plasma membrane Ca2+ transporting 4)
- HSP90AA1 (heat shock protein 90 alpha family class A member 1)
- CYB5R3 (cytochrome b5 reductase 3)
- CALD1 (caldesmon 1)
- HIPK2 (homeodomain interacting protein kinase 2)
- PLEC (plectin)
- HLA-A (major histocompatibility complex, class I, A)
- JAG1 (jagged canonical Notch ligand 1)
- MAML2 (mastermind like transcriptional coactivator 2)
- RPS19 (ribosomal protein S19)
- EEF2 (eukaryotic translation elongation factor 2)
- CNTN5 (contactin 5)
- HAS2 (hyaluronan synthase 2)
- LGALS1 (galectin 1)
- NRP1 (neuropilin 1)
- ANGPTL4 (angiopoietin like 4)
- LAMA5 (laminin subunit alpha 5)
- SLC4A7 (solute carrier family 4 member 7)
- IFI6 (interferon alpha inducible protein 6)
- COL1A2 (collagen type I alpha 2 chain)
- ASPH (aspartate beta-hydroxylase)
- CTSB (cathepsin B)
- MBNL1 (muscleblind like splicing regulator 1)
- CD59 (CD59 molecule (CD59 blood group))
- FAT1 (FAT atypical cadherin 1)
- AXL (AXL receptor tyrosine kinase)
- ZBTB20 (zinc finger and BTB domain containing 20)
- COL6A2 (collagen type VI alpha 2 chain)
- ALCAM (activated leukocyte cell adhesion molecule)
- HSPA8 (heat shock protein family A (Hsp70) member 8)
- OSMR (oncostatin M receptor)
- RPS8 (ribosomal protein S8)
- PALM2AKAP2 (PALM2 and AKAP2 fusion)
- RUNX1 (RUNX family transcription factor 1)
- ACTG1 (actin gamma 1)
- MYO10 (myosin X)
- SDC2 (syndecan 2)
- PPFIBP1 (PPFIB scaffold protein 1)
- MARCKS (myristoylated alanine rich protein kinase C substrate)
- MSN (moesin)
- PDLIM7 (PDZ and LIM domain 7)
- CAPZB (capping actin protein of muscle Z-line subunit beta)
- HDAC9 (histone deacetylase 9)
- STARD13 (StAR related lipid transfer domain containing 13)

Decreased expression (100):
- HSPA5 (heat shock protein family A (Hsp70) member 5)
- CADM1 (cell adhesion molecule 1)
- HSP90B1 (heat shock protein 90 beta family member 1)
- NDRG1 (N-myc downstream regulated 1)
- IGFBP3 (insulin like growth factor binding protein 3)
- UBR5 (ubiquitin protein ligase E3 component n-recognin 5)
- GOLGA4 (golgin A4)
- KCNMA1 (potassium calcium-activated channel subfamily M alpha 1)
- NAMPT (nicotinamide phosphoribosyltransferase)
- PDE10A (phosphodiesterase 10A)
- TIMP3 (TIMP metallopeptidase inhibitor 3)
- SPAG9 (sperm associated antigen 9)
- TRIO (trio Rho guanine nucleotide exchange factor)
- ZNF292 (zinc finger protein 292)
- ATP13A3 (ATPase 13A3)
- ERO1A (endoplasmic reticulum oxidoreductase 1 alpha)
- JARID2 (jumonji and AT-rich interaction domain containing 2)
- QKI (QKI, KH domain containing RNA binding)
- ZFAND3 (zinc finger AN1-type containing 3)
- USP3 (ubiquitin specific peptidase 3)
- CAMTA1 (calmodulin binding transcription activator 1)
- CANX (calnexin)
- SPOCK1 (SPARC (osteonectin), cwcv and kazal like domains proteoglycan 1)
- KDM3A (lysine demethylase 3A)
- RLF (RLF zinc finger)
- KMT2C (lysine methyltransferase 2C)
- GBE1 (1,4-alpha-glucan branching enzyme 1)
- ELL2 (elongation factor for RNA polymerase II 2)
- RAB1A (RAB1A, member RAS oncogene family)
- CLINT1 (clathrin interactor 1)
- TRAM1 (translocation associated membrane protein 1)
- FNDC3B (fibronectin type III domain containing 3B)
- OGA (O-GlcNAcase)
- CXCL8 (C-X-C motif chemokine ligand 8)
- SLC5A3 (solute carrier family 5 member 3)
- HOOK2 (hook microtubule tethering protein 2)
- MARCHF6 (membrane associated ring-CH-type finger 6)
- FMNL2 (formin like 2)
- HSPA9 (heat shock protein family A (Hsp70) member 9)
- HELZ (helicase with zinc finger)
- KIF13A (kinesin family member 13A)
- MTDH (metadherin)
- TMEM165 (transmembrane protein 165)
- SOD2 (superoxide dismutase 2)
- UBA6 (ubiquitin like modifier activating enzyme 6)
- COPA (coat protein complex I subunit alpha)
- AFF4 (ALF transcription elongation factor 4)
- NPEPPS (aminopeptidase puromycin sensitive)
- P4HA1 (prolyl 4-hydroxylase subunit alpha 1)
- ARRDC3 (arrestin domain containing 3)
- REV3L (REV3 like, DNA directed polymerase zeta catalytic subunit)
- PTMA (prothymosin alpha)
- WSB1 (WD repeat and SOCS box containing 1)
- RAB6A (RAB6A, member RAS oncogene family)
- CD109 (CD109 molecule)
- TFG (trafficking from ER to golgi regulator)
- TBC1D23 (TBC1 domain family member 23)
- BBX (BBX high mobility group box domain containing)
- FGFR1 (fibroblast growth factor receptor 1)
- RHEB (Ras homolog, mTORC1 binding)
- SEC24A (SEC24 homolog A, COPII component)
- HILPDA (hypoxia inducible lipid droplet associated)
- KIF1B (kinesin family member 1B)
- TSC22D2 (TSC22 domain family member 2)
- PDIA3 (protein disulfide isomerase family A member 3)
- CCNY (cyclin Y)
- RBPJ (recombination signal binding protein for immunoglobulin kappa J region)
- GNAI3 (G protein subunit alpha i3)
- RBM39 (RNA binding motif protein 39)
- PPP3CC (protein phosphatase 3 catalytic subunit gamma)
- ADAM17 (ADAM metallopeptidase domain 17)
- PSD3 (pleckstrin and Sec7 domain containing 3)
- RYBP (RING1 and YY1 binding protein)
- DYRK1A (dual specificity tyrosine phosphorylation regulated kinase 1A)
- AP3B1 (adaptor related protein complex 3 subunit beta 1)
- SUCO (SUN domain containing ossification factor)
- PTK2 (protein tyrosine kinase 2)
- SEC63 (SEC63 protein translocation regulator)
- IARS1 (isoleucyl-tRNA synthetase 1)
- KCTD9 (potassium channel tetramerization domain containing 9)
- ANKRD11 (ankyrin repeat domain 11)
- ESYT2 (extended synaptotagmin 2)
- NPM1 (nucleophosmin 1)
- MATR3 (matrin 3)
- ANKHD1 (ankyrin repeat and KH domain containing 1)
- ITCH (itchy E3 ubiquitin protein ligase)
- PRRC1 (proline rich coiled-coil 1)
- PJA2 (praja ring finger ubiquitin ligase 2)
- IER3 (immediate early response 3)
- TRA2A (transformer 2 alpha homolog)
- COPB2 (coat protein complex I subunit beta 2)
- CDC73 (cell division cycle 73)
- CTNNA1 (catenin alpha 1)
- CALR (calreticulin)
- PDE8A (phosphodiesterase 8A)
- GFPT1 (glutamine--fructose-6-phosphate transaminase 1)
- PPP2R2A (protein phosphatase 2 regulatory subunit Balpha)
- KMT2E (lysine methyltransferase 2E (inactive))
- IQGAP1 (IQ motif containing GTPase activating protein 1)
- RASA2 (RAS p21 protein activator 2)
